# Alfacalcidol-0.043 mg/kg in CMC-Rat-Heart-3d

Organism: Rattus norvegicus
Source: Enrichr library DrugMatrix
Set type: genes differentially expressed in rat or human cells and tissues after a compound
Resource: https://ntp.niehs.nih.gov/drugmatrix/

Up-regulated or higher (283):
Pdia3, Gda, Cblb, Pnrc1, Usp18, Tgm2, Hipk2, Penk, HIST1H4B, Ints13, Abra, Id1, Scn4a, Psmb9, Nlgn2, Tubb4b, Bag3, Kcna2, Ifit3, Desi2, Bach1, Cpne3, Hip1, Camk2g, Aifm1,
Serping1, Slc3a2, Lman1, Chd7, Dusp5, Depp1, Csde1, Pnpla2, Psmd2, Fos, Pabir1, Barhl1, Emc3, Fyttd1, Srrm2, Pts, Eif4ebp1, Cdkn1a, Glod5, Cdc42, Rtn4, C1qc, Lcn2, Rrp7a, Cavin1,
Ifrd1, Cpd, Msl2, Atf3, Mmp2, Ddi2, RGD1309362, Baat, Med1, Vps51, Popdc2, Etf1, Tor1aip1, Map3k12, Ube2g1, Bmpr2, Ddx6, Mypn, Ddx27, Tsc22d4, Cdh13, Asic3, Zfp36l1, Foxa3, LOC120101643,
Palm2akap2, Rpl6, Qki, Fhl1, Zbtb7a, Lmod2, Tacr1, Klf4, Rai14, C2, Oas1k, Tyrobp, Csrp3, Gars1, LOC100910973, Txn1, Abcc1, Srm, Bzw1, Bcr, Xirp1, Irf2bpl, Tmed10, Ppp2ca, Magt1,
Sars1, Ifit2, Lamp2, Ppp3ca, Serpini2, Entrep1, Tob2, Cxxc5, Hnrnpa1, Cd36, Faap24, Tnc, P4hb, Tmed9, Clpx, Daam1, Ahdc1, Gpr21, Helz2, Zfp36, Npm1, Hspb6, Ivns1abp, Cryab, Hmga2,
Ccdc86, Spcs3, Gbe1, Folr1, Atp1b1, Pkd2, Ctss, Upp1, Anp32a, Copz1, Samd9, Nf1, Tsc22d1, Rbm25l1, Tpm4, Slc4a1ap, Sp110, Btg2, Mgat3, Anp32e, Rhoa, Fam174a, Cebpd, Dcn, Junb,
Tln2, Ier2, Pdlim5, Stat2, Ybx1, Dst, Rab8b, Adamts1, Inhbe, Col4a1, Chst10, Hspa5, Ednrb, Cd14, Acsl1, Gja1, Eif3a, Mylk3, Cd63, Eif4a1, Psmb10, Adprhl1, Hrg, Irf7, Secisbp2l,
Dapk1, Tmed7, Tcp11l2, Cxcl11, Klf9, Il6st, Enc1, Psma4, Ackr3, Pcmtd2, Trim72, Fgl2, Psme2, Psmd4, Pgap6, Ghdc, Atp5f1a, Stat1, Rnf114, Kcnk3, Trex1, Rrad, Pecr, Banf1, Cyp51,
Hspa8, Cd47, Wipf1, Rock2, Dnajb9, Myo9b, Cldnd1, Gadd45a, Ciapin1, Txnip, Tcp1, Pdlim1, Pdk4, Irgm, Oasl, Clcn1, Ddx24, Hspb8, Ube2b, Atp2b1, Abi1, Ccl2, Eif5, Gpnmb, Spon1,
Rpl10a, Dusp2, Phlda1, Cdk19, Rsad2, C1qbp, Gbp2, Glul, Stat3, Lmcd1, Pum3, Ube2l6, Cfl1, S100a9, Pde4b, Rgs2, Cdk11bl1, Wbp1l, Irf9, Sertad2, Ttn, Brd2, Ccng1, C1qa, Nptxr,
Lgals3bp, Dusp7, Rpl23, Map2k1, Usp2, Ak3, Tsn, C1qb, Lrp1, Clic2, Tcf4, Adam15, Klf7, Mef2a, Txlnb, Galnt2, Adora3, Baiap2, Fth1, Cxcl10, RGD1563521, Capn15, Klf6, Oxr1, Hspb7,
Slc25a4, Mtdh, Mrps5, Ctsl, Cxcl9, Tnf, Plpp3, Top1

Down-regulated or lower (317):
Grpel1, Cs, Sdcbp, Hk1, Slc25a3, Fabp4, Apoe, Tmem126a, Sdhd, Smim7, Pacsin2, Mrpl16, Slain2, Ehd4, Lgals1, Kat2b, Cd74, Akr1b1, Slc4a3, Tnni3, Rpsa, Nrbp2, Mrps35, Oxa1l, Luc7l2,
Atp5f1c, Gpc1, Ptgr2, Smpd1, Nid2, Samm50, LOC685548, Bckdhb, Lamtor2, Rpl10, Cox5a, Mmp15, Tnni3k, Ndufv2, Mcrip2, Ywhah, Nme2, Urod, Acaa2, Sptbn1, Cavin2, Ca3, Gpx3, Plec, Trak2,
Bzw2, Ndufb11, Ucp1, Rbm39, Coa5, Akt2, Pitpnb, Ndufb7, Bri3, Tmem134, Rps6, Idh3g, Ldha, Trak1, Pmp22, Smad5, Fam53a, Phldb1, Col6a3, Dnpep, Akt1, Wls, Tmem41a, Pde4dip, Mdh1,
Immt, Habp4, Tpm1, Akr1a1, Lsm5, Mybpc3, Selenow, Pkig, Dhrs11, Adamtsl4, Bckdk, Vdac3, Mrps25, Lamtor1, Dhrs7c, Cox10, Mrfap1, Crat, Rcn3, Eef1b2, Bola3, Inpp5a, Cops9, Rtl8a, Fhl2,
Cpt1b, Rps19, Atp5f1d, Kgd4, Sert1, Rps17, Mrps24, Plcg1, Kmt2b, Rab3a, Msrb1, Rcan2, Arl8b, Cox6a2, Stmn1, Emc10, Selenof, Slc12a7, Wsb2, Coq10a, Mpnd, Bsg, Hmgn3, Polr2f, Ppif,
Rps15, Eln, Dlat, Spink8, Slc16a1, Prdx2, Acot13, Miga2, Zfand6, Fundc1, Ptgis, Myh11, Arhgap21, Atp5mc3, Ndufs7, Sccpdh, Dram2, Tpt1, Hmgn1, Atp5pb, Chchd4, Araf, Alas2, Fam89b, Rps11,
Tuba1b, Egln3, Actn2, LOC690109, Calm3, Inha, Phospho1, Rps8, Maf1, S100a1, Wdr1, Chchd3, Tspan12, Vegfb, St3gal5, Casq1, Ndufs2, Mrps23, Tfrc, Prph, Tmem65, Hcfc1r1, Ddit4l, Ctnnal1, Uqcrc2,
Atp6v1h, Pccb, Ltbp4, Rere, Dusp3, Dennd2b, Hhatl, Wdr13, Mtch2, Sh3bgr, Rps3a, Trim35, Nrep, Nisch, Uqcrh, Rack1, Ivd, Timm21, Dync1li2, Hrc, Txndc12, Itgb1bp2, Ndufa10l1, Ctbp1, Macrod1,
Selenop, Tagln, Ndufb10, Acadm, Btbd1, Alas1, Tpm2, Decr1, Lamb1, Sparc, Mrpl28, Acadvl, Hacd1, Tmem14c, Hadh, Cycs, Igfbp5, Camk1, C20h6orf136, Ca14, Ankmy2, Lynx1, Sub1, Pdlim4, Dsp,
Tsen34, Ndufb5, Sirt5, Cavin3, Guk1, Fbxw5, Lix1l, Pgk1, Ldhal1, Atp5mc2, Cav1, Acta1, Acads, Unc119, Tle5, Flna, Scoc, Calm2, Rps10, Pdp1, Mfap5, Ccdc141, Sgcb, S100a16, Rpl32,
Mims1, Ucp2, Doc2g, Mlip, Mfn2, Rnf10, Micos10, Psmd12, Atp5mf, Sparcl1, Zeb1, Coq3, Tppp3, Agl, Myadm, Sulf2, Ndufb8, Phpt1, Popdc1, Gnb1, Hprt1, Kiaa1191, Mrpl11, Pacc1, Col4a5,
Use1, Ldhb, Nap1l4, Laptm4b, Tspan3, Vegfa, Myh9, Pttg1ip, Mrps9, Htra3, Serbp1, Cox7a2l, Ppp1r14c, Arid2, Mpc1, Nnt, Eef2, Gask1b, Fblim1, Cidea, Ankrd10, Vim, Rbis, Fbl, Pla2g5,
Tmem38a, Dennd5a, Marchf6, Mrps16, Cox7b, Rnase4, Vdac2, Iqsec2, Sln, Ibsp, Ccni, Pdk1, Slc38a2, Tmcc2, Rps20, Kdelr2, Mdh2
